# succinylsulfathiazole-4847

Organism: Homo sapiens
Source: Harmonizome dataset CMAP Signatures of Differentially Expressed Genes for Small Molecules
Set type: small molecule perturbation
Association: gene-small molecule associations by differential expression of gene following small molecule perturbation
Measurement: gene expression by microarray

Increased expression (100):
SPON1, LMTK1, CD6, PPARG, ADAM22, SLC30A3, RBFOX1, IFT54, AHI1, ENPP4, TRIM21, FMOD, PDLIM5, CXCR4, COMT, MST1, MTHFR, GSTA3, ARID4B, SULT1B1, CEP250, SC5D, SDHD, BEST2, TBL2,
SCN11A, ADAMTS7, CLCA1, STS, THTPA, PIP, H1-6, ITIH2, INSR, KDM8, MTMR3, TPMT, BACH1, CFHR2, ELSPBP1, SLC22A14, KCND3, BTF3P11, CEND1, HTR3B, THPO, KHK, CUL7, ABCA7, NFATC1,
SIRT5, STIM1, OSBPL10, IDS, AZGP1, ITGAL, RAB23, FRMD1, TCL6, MMP13, IGLL3P, VAMP1, KRT6B, CD74, EMP1, SLC8B1, GLYR1, IL1RN, HOXA4, DPF3, LLPH, ETV4, PARVA, EGFR, DOCK5,
CBLIF, GPC3, SLAMF7, DRD2, INHBE, TAF9B, MMP3, RCAN1, ZNF771, OR1G1, HAPLN1, RUNX1, SLC4A4, H2BC14, CASP2, PTCRA, NCR2, PLCL2, SCG2, TBCD, LMOD1, HESX1, RARRES2, ZC3H13, FOXH1

Decreased expression (100):
- ACSF2 (acyl-CoA synthetase family member 2)
- ADGRE5 (adhesion G protein-coupled receptor E5)
- ADM (adrenomedullin)
- ANKRD27 (ankyrin repeat domain 27)
- ANKRD36 (ankyrin repeat domain 36)
- ANXA1 (annexin A1)
- ARHGDIG (Rho GDP dissociation inhibitor gamma)
- ARID3B (AT-rich interaction domain 3B)
- ARRB2 (arrestin beta 2)
- ATAD5 (ATPase family AAA domain containing 5)
- ATP8B1 (ATPase phospholipid transporting 8B1)
- CAD (carbamoyl-phosphate synthetase 2, aspartate transcarbamylase, and dihydroorotase)
- CCDC186 (coiled-coil domain containing 186)
- CCDC85C (coiled-coil domain containing 85C)
- CCDC88C (coiled-coil and HOOK domain protein 88C)
- CCT6B (chaperonin containing TCP1 subunit 6B)
- CD2AP (CD2 associated protein)
- CDC37 (cell division cycle 37, HSP90 cochaperone)
- CFAP44 (cilia and flagella associated protein 44)
- CGREF1 (cell growth regulator with EF-hand domain 1)
- CHRM3 (cholinergic receptor muscarinic 3)
- COPZ2 (coat protein complex I subunit zeta 2)
- CRABP1 (cellular retinoic acid binding protein 1)
- CYP1A1 (cytochrome P450 family 1 subfamily A member 1)
- DFFB (DNA fragmentation factor subunit beta)
- DHRS11 (dehydrogenase/reductase 11)
- DSCAM (DS cell adhesion molecule)
- ERCC5 (ERCC excision repair 5, endonuclease)
- ESRP2 (epithelial splicing regulatory protein 2)
- FADS2 (fatty acid desaturase 2)
- FAM53B (family with sequence similarity 53 member B)
- FLT4 (fms related receptor tyrosine kinase 4)
- FURIN (furin, paired basic amino acid cleaving enzyme)
- GABPA (GA binding protein transcription factor subunit alpha)
- GBP2 (guanylate binding protein 2)
- GMCL1 (germ cell-less 1, spermatogenesis associated)
- GTF2A1 (general transcription factor IIA subunit 1)
- JUNB (JunB proto-oncogene, AP-1 transcription factor subunit)
- KAZALD1 (Kazal type serine peptidase inhibitor domain 1)
- KRT8P12 (keratin 8 pseudogene 12)
- LRCH3 (leucine rich repeats and calponin homology domain containing 3)
- LSM14B (LSM family member 14B)
- LYRM9 (LYR motif containing 9)
- MAMLD1 (mastermind like domain containing 1)
- MAP4K3 (mitogen-activated protein kinase kinase kinase kinase 3)
- MATCAP2 (microtubule associated tyrosine carboxypeptidase 2)
- MBOAT2 (membrane bound glycerophospholipid O-acyltransferase 2)
- MEFV (MEFV innate immunity regulator, pyrin)
- MVD (mevalonate diphosphate decarboxylase)
- NDUFAF7 (NADH:ubiquinone oxidoreductase complex assembly factor 7)
- NIPAL2 (NIPA like domain containing 2)
- NOD1 (nucleotide binding oligomerization domain containing 1)
- NRSN2 (neurensin 2)
- NUDT18 (nudix hydrolase 18)
- OTUB2 (OTU deubiquitinase, ubiquitin aldehyde binding 2)
- PACS1 (phosphofurin acidic cluster sorting protein 1)
- PBLD (phenazine biosynthesis like protein domain containing)
- PC (pyruvate carboxylase)
- PER3 (period circadian regulator 3)
- PHC1 (polyhomeotic homolog 1)
- PIM2 (Pim-2 proto-oncogene, serine/threonine kinase)
- PLA2G4C (phospholipase A2 group IVC)
- PLEKHM2 (pleckstrin homology and RUN domain containing M2)
- PRKX (protein kinase cAMP-dependent X-linked catalytic subunit)
- PROCR (protein C receptor)
- PSME2 (proteasome activator subunit 2)
- PYCR3 (pyrroline-5-carboxylate reductase 3)
- RAB11FIP5 (RAB11 family interacting protein 5)
- RAD54L2 (RAD54 like 2)
- RFWD3 (ring finger and WD repeat domain 3)
- RHBDF2 (rhomboid 5 homolog 2)
- RHPN1-AS1 (RHPN1 antisense RNA 1)
- RPL10L (ribosomal protein L10 like)
- RPS6KC1 (ribosomal protein S6 kinase C1)
- SAV1 (salvador family WW domain containing protein 1)
- SCGB2A2 (secretoglobin family 2A member 2)
- SCHIP1 (schwannomin interacting protein 1)
- SH2D4A (SH2 domain containing 4A)
- SKA1 (spindle and kinetochore associated complex subunit 1)
- SLC12A5 (solute carrier family 12 member 5)
- SLC25A28 (solute carrier family 25 member 28)
- SMC6 (structural maintenance of chromosomes 6)
- SMG1 (SMG1 nonsense mediated mRNA decay associated PI3K related kinase)
- SMIM14 (small integral membrane protein 14)
- SNORA21 (small nucleolar RNA, H/ACA box 21)
- SPIDR (scaffold protein involved in DNA repair)
- SPINK5 (serine peptidase inhibitor Kazal type 5)
- TCTN2 (tectonic family member 2)
- TESC (tescalcin)
- THYN1 (thymocyte nuclear protein 1)
- TMEM184C (transmembrane protein 184C)
- TTC4 (tetratricopeptide repeat domain 4)
- UAP1L1 (UDP-N-acetylglucosamine pyrophosphorylase 1 like 1)
- UBQLN4 (ubiquilin 4)
- ZBED8 (zinc finger BED-type containing 8)
- ZC3H12A (zinc finger CCCH-type containing 12A)
- ZNF219 (zinc finger protein 219)
- ZNF573 (zinc finger protein 573)
- ZNF675 (zinc finger protein 675)
- ZNF7 (zinc finger protein 7)
